# GSE211829 9 V 4 TAFASITAMAB HUMAN

Organism: Homo sapiens
Source: Enrichr library RummaGEO DrugPerturbations 2025
Set type: genes differentially expressed after treatment with a drug or compound
Resource: https://rummageo.com/

Up-regulated or higher (96):
- ACOXL (acyl-CoA oxidase like)
- ADO (2-aminoethanethiol dioxygenase)
- ARHGAP25 (Rho GTPase activating protein 25)
- ARID5B (AT-rich interaction domain 5B)
- ATP10D (ATPase phospholipid transporting 10D (putative))
- BCAR3 (BCAR3 adaptor protein, NSP family member)
- BCL2L11 (BCL2 like 11)
- BIK (BCL2 interacting killer)
- BTG1 (BTG anti-proliferation factor 1)
- CCND1 (cyclin D1)
- CCNG2 (cyclin G2)
- CCR7 (C-C motif chemokine receptor 7)
- CD44 (CD44 molecule (IN blood group))
- CD69 (CD69 molecule)
- CDKL5 (cyclin dependent kinase like 5)
- CORO1C (coronin 1C)
- CPEB3 (cytoplasmic polyadenylation element binding protein 3)
- CYLD (CYLD lysine 63 deubiquitinase)
- CYTIP (cytohesin 1 interacting protein)
- DMD (dystrophin)
- DNMBP (dynamin binding protein)
- DOCK7 (dedicator of cytokinesis 7)
- DUSP10 (dual specificity phosphatase 10)
- DUSP4 (dual specificity phosphatase 4)
- EGR2 (early growth response 2)
- ENTREP2 (endosomal transmembrane epsin interactor 2)
- EVI2A (ecotropic viral integration site 2A)
- F5 (coagulation factor V)
- FAM177B (family with sequence similarity 177 member B)
- FAM194C (family with sequence similarity 194 member C)
- FAM3C (FAM3 metabolism regulating signaling molecule C)
- FCRL5 (Fc receptor like 5)
- FILIP1L (filamin A interacting protein 1 like)
- FOXP1 (forkhead box P1)
- FURIN (furin, paired basic amino acid cleaving enzyme)
- HDAC9 (histone deacetylase 9)
- HIPK2 (homeodomain interacting protein kinase 2)
- HLA-DMB (major histocompatibility complex, class II, DM beta)
- HLA-DQA1 (major histocompatibility complex, class II, DQ alpha 1)
- HPCAL4 (hippocalcin like 4)
- IGFBP4 (insulin like growth factor binding protein 4)
- IKZF2 (IKAROS family zinc finger 2)
- IPCEF1 (interaction protein for cytohesin exchange factors 1)
- IRAK2 (interleukin 1 receptor associated kinase 2)
- IRF2 (interferon regulatory factor 2)
- IRF5 (interferon regulatory factor 5)
- ITGAX (integrin subunit alpha X)
- ITGB1 (integrin subunit beta 1)
- ITPRIPL2 (ITPRIP like 2)
- LAX1 (lymphocyte transmembrane adaptor 1)
- LDLRAD4 (low density lipoprotein receptor class A domain containing 4)
- LIMD1 (LIM domain containing 1)
- LIMS1 (LIM zinc finger domain containing 1)
- LITAF (lipopolysaccharide induced TNF factor)
- LMBRD1 (LMBR1 domain containing 1)
- LMNA (lamin A/C)
- MAFF (MAF bZIP transcription factor F)
- MPEG1 (macrophage expressed 1)
- MUC16 (mucin 16, cell surface associated)
- NEIL1 (nei like DNA glycosylase 1)
- NLRC5 (NLR family CARD domain containing 5)
- P2RY10 (P2Y receptor family member 10)
- PHEX (phosphate regulating endopeptidase X-linked)
- PLXNC1 (plexin C1)
- PNRC1 (proline rich nuclear receptor coactivator 1)
- PRKAR1A (protein kinase cAMP-dependent type I regulatory subunit alpha)
- PTGER4 (prostaglandin E receptor 4)
- PTPRE (protein tyrosine phosphatase receptor type E)
- RASGEF1B (RasGEF domain family member 1B)
- RBM47 (RNA binding motif protein 47)
- RGS1 (regulator of G protein signaling 1)
- RGS3 (regulator of G protein signaling 3)
- SARAF (store-operated calcium entry associated regulatory factor)
- SGK1 (serum/glucocorticoid regulated kinase 1)
- SHF (Src homology 2 domain containing F)
- SHISA8 (shisa family member 8)
- SLC44A2 (solute carrier family 44 member 2 (CTL2 blood group))
- SMAP2 (small ArfGAP2)
- SSTR2 (somatostatin receptor 2)
- ST6GAL1 (ST6 beta-galactoside alpha-2,6-sialyltransferase 1)
- ST8SIA4 (ST8 alpha-N-acetyl-neuraminide alpha-2,8-sialyltransferase 4)
- TCF7L2 (transcription factor 7 like 2)
- TCTN1 (tectonic family member 1)
- TMEM123 (transmembrane protein 123)
- TMX4 (thioredoxin related transmembrane protein 4)
- TNFSF4 (TNF superfamily member 4)
- TSC22D3 (TSC22 domain family member 3)
- VAV3 (vav guanine nucleotide exchange factor 3)
- VGLL4 (vestigial like family member 4)
- XIRP1 (xin actin binding repeat containing 1)
- ZBP1 (Z-DNA binding protein 1)
- ZBTB38 (zinc finger and BTB domain containing 38)
- ZEB2 (zinc finger E-box binding homeobox 2)
- ZFP36L1 (ZFP36 like 1 zinc finger CCCH-type)
- ZFYVE1 (zinc finger FYVE-type containing 1)
- ZMAT3 (zinc finger matrin-type 3)

Down-regulated or lower (50):
TBC1D30, YWHAG, ZNF318, RAP1GAP2, VPREB3, FKBP5, FPGT-TNNI3K, PRR3, TFAP4, WDR12, TAF4B, ACLY, SSBP2, GEMIN5, SEPHS1, STX2, GPD1L, VPREB1, SLC25A37, ABI3, SLC45A3, PDE8B, IL17RB, DLAT, PDZRN3,
PLEKHF2, PRKCD, PPY, DNAJA1, ASPH, SLC7A8, INTS10, NLN, TUBB2B, SYBU, ENTR1, RNF8, POLR3G, UBE3D, CUL4A, MED20, GCNT2, PNPT1, PKN1, ZNF652, MLLT11, RPL7L1, LIME1, RPGRIP1L, TCP1

Study: GSE211829
